Organism: Homo sapiens
Source: Harmonizome dataset NIBR DRUG-seq U2OS MoA Box Gene Expression Profiles
Set type: drug perturbation
Association: gene-drug perturbation associations by differential expression of gene following drug perturbation
Measurement: gene expression by RNA-seq

Increased expression (1):
RPLP2

Set: BA-31-KY85_1uM
Dose=1uM, 4-((Piperindin-4-yl)-phenyl)-(7-(4-(trifluoromethyl)-phenyl)-2-naphthoic acid, P2RY14 inhibitor targeting P2RY14 (Novartis, 42611190)
Link: https://pubchem.ncbi.nlm.nih.gov/compound/42611190
